Pathway: EGFR
Species: Homo sapiens
Database: PROGENy, top 500 responsive genes
Method: consensus signature learned from many pathway perturbation experiments; genes are ordered by significance

Genes that rise when the pathway is active (183):
- PHLDA2: weight 3.51
- DUSP6: weight 12.63
- DUSP5: weight 7.94
- PHLDA1: weight 6.62
- DUSP4: weight 6.97
- EPHA2: weight 5.41
- HAS3: weight 2.92
- FOSL1: weight 7.65
- BZW1: weight 2.75
- EGR4: weight 2.95
- LAMC2: weight 3.92
- MYO1A: weight 0.99
- ADORA1: weight 1.27
- CHRNA10: weight 0.69
- PNP: weight 4.64
- SPOCD1: weight 4.30
- TRIB1: weight 3.92
- PLEK2: weight 3.44
- CBARP: weight 0.98
- MDFI: weight 1.16
- KCNF1 (potassium voltage-gated channel modifier subfamily F member 1): weight 1.58
- AEN: weight 2.99
- PWP2 (PWP2 small subunit processome component): weight 1.17
- XRCC3: weight 1.49
- SPATA2L: weight 1.76
- SLC45A3 (solute carrier family 45 member 3): weight 1.90
- TRH: weight 0.77
- TUBB4B: weight 4.08
- HMOX2: weight 1.72
- ODC1: weight 4.68
- EXD3: weight 0.78
- DCAF13: weight 1.43
- CFL1: weight 1.33
- GPR75: weight 1.04
- PTHLH: weight 3.61
- SH2D5: weight 2.43
- MYEOV: weight 1.73
- DSPP: weight 2.35
- EGR3: weight 6.27
- TOMM34: weight 1.81
- TPM3: weight 0.92
- RELT (RELT TNF receptor): weight 2.29
- GAL: weight 2.16
- CD160: weight 0.76
- LIPG: weight 3.61
- STX1A: weight 1.70
- USP36: weight 1.59
- ALOXE3 (arachidonate epidermal lipoxygenase 3): weight 1.87
- SLC20A1: weight 5.15
- SEC14L2: weight 1.38
- ZNF696: weight 1.12
- IER2: weight 4.09
- MMP1: weight 7.65
- TUBB6: weight 3.15
- KRT6A: weight 2.63
- LRRC8E: weight 0.95
- MAP3K14: weight 1.98
- YRDC: weight 2.93
- KLF2: weight 1.74
- AREG: weight 3.89
- IDI2: weight 1.13
- QSOX2: weight 1.84
- XDH: weight 1.90
- IER5 (immediate early response 5): weight 3.67
- QRICH2: weight 1.22
- LRP8 (LDL receptor related protein 8): weight 3.66
- ABO: weight 0.76
- FGFBP1: weight 2.87
- C6orf141: weight 2.37
- PBOV1 (prostate and breast cancer overexpressed 1): weight 0.69
- TNFRSF10A: weight 4.19
- TUBB3 (tubulin beta 3 class III): weight 3.25
- ARID3B: weight 1.49
- GPRIN1: weight 1.27
- UPP1: weight 3.73
- TMEM200A: weight 4.07
- NIP7: weight 3.01
- CCND1: weight 4.80
- CCDC86: weight 2.83
- CLCF1: weight 2.61
- GTPBP4: weight 2.60
- TNFRSF12A: weight 4.47
- ITPKA: weight 1.18
- LYAR: weight 5.09
- ITGA2: weight 4.51
- MALL: weight 3.14
- PCDHA2: weight 0.80
- AMD1: weight 2.59
- SPRED2: weight 1.97
- ARPC5L: weight 1.89
- SPRY4: weight 6.43
- TUT1: weight 1.10
- TOP1 (DNA topoisomerase I): weight 2.83
- GEM: weight 4.90
- TUBB2A: weight 3.73
- F2RL1: weight 3.60
- CORO1C: weight 1.85
- GJB3: weight 1.31
- ST3GAL1 (ST3 beta-galactoside alpha-2,3-sialyltransferase 1): weight 2.19
- ZNF593: weight 1.86
- STMN3: weight 1.26
- ACTB: weight 2.11
- NAB2: weight 1.75
- CCDC27: weight 0.93
- CACNG8 (calcium voltage-gated channel auxiliary subunit gamma 8): weight 0.82
- RRP1: weight 1.07
- SOAT2: weight 0.77
- SMTN: weight 1.86
- DDX21: weight 3.44
- NAA15: weight 2.10
- KLF10: weight 3.98
- EIF4E: weight 1.38
- PLAUR (plasminogen activator, urokinase receptor): weight 3.47
- TSPO2 (translocator protein 2): weight 0.67
- TUBG1: weight 2.75
- LRRC59 (leucine rich repeat containing 59): weight 1.68
- C3orf52: weight 1.68
- ANKRD53: weight 0.70
- TCOF1: weight 1.57
- TMT1B (thiol methyltransferase 1B): weight 3.10
- S100A16: weight 3.98
- ARC: weight 2.66
- MICAL2: weight 1.80
- B3GNT3 (UDP-GlcNAc:betaGal beta-1,3-N-acetylglucosaminyltransferase 3): weight 1.09
- ITGA6: weight 2.36
- GALE: weight 1.13
- SEC14L3: weight 0.53
- SURF2: weight 1.30
- SPHK1: weight 3.26
- AFAP1L1: weight 1.79
- GNB1L (G protein subunit beta 1 like): weight 0.68
- SPRY2: weight 5.37
- NALF2: weight 0.84
- JMJD4: weight 0.87
- WFDC8: weight 0.64
- SLCO4A1: weight 2.60
- FJX1: weight 2.51
- VCL: weight 1.21
- POTEKP: weight 1.07
- TUBA1B: weight 2.63
- EGR2: weight 4.96
- POLR1G: weight 2.17
- UBE2NL (ubiquitin conjugating enzyme E2 N like (gene/pseudogene)): weight 1.03
- SPATA31C2: weight 0.82
- SOX14: weight 0.72
- SFN: weight 2.09
- PTRH2: weight 1.61
- HNRNPAB: weight 3.12
- NF2: weight 1.06
- DUSP7: weight 1.88
- THSD4 (thrombospondin type 1 domain containing 4): weight 0.99
- TAGLN3: weight 1.42
- TRMT6: weight 3.31
- BRD9 (bromodomain containing 9): weight 1.04
- RIPOR3: weight 1.51
- CNBD2 (cyclic nucleotide binding domain containing 2): weight 0.67
- HBEGF: weight 2.79
- NOP2: weight 2.23
- CTPS1: weight 3.73
- SNRPB: weight 1.93
- GRPEL1: weight 1.97
- SLC29A2: weight 0.75
- AKIRIN1: weight 1.78
- CLMP: weight 3.01
- LYPD5 (LY6/PLAUR domain containing 5): weight 1.29
- ASB6: weight 1.01
- MAP7D3: weight 0.81
- FGF8 (fibroblast growth factor 8): weight 0.75
- EGR1: weight 6.31
- ZPR1: weight 1.54
- FXYD4: weight 0.98
- IL33R: weight 1.42
- MYH3: weight 0.91
- TFAP2D: weight 0.92
- LMX1B: weight 0.66
- PPRC1: weight 2.39
- MAPRE1: weight 1.32
- MAFF: weight 4.67
- SLC25A19: weight 3.01
- ANKRD18B: weight 1.27
- PRSS55: weight 0.80
- ZYX: weight 2.51
- CORO1A: weight 1.86

Genes that fall when the pathway is active (317):
- LZTFL1: weight -1.87
- CRIPT: weight -2.04
- MCCC1: weight -2.17
- VAV3: weight -3.39
- SENP7: weight -2.11
- POT1: weight -1.83
- ATG2B: weight -1.65
- NR1D2: weight -3.08
- LARP7 (La ribonucleoprotein 7, transcriptional regulator): weight -0.92
- GOLPH3L: weight -2.74
- NHSL3: weight -2.51
- RABGAP1: weight -1.27
- SYF2: weight -1.41
- BBIP1: weight -1.18
- PCMTD2: weight -2.20
- MARF1 (meiosis regulator and mRNA stability factor 1): weight -2.30
- RETREG3: weight -2.12
- ATXN3: weight -1.27
- ETFDH: weight -1.67
- NBR1: weight -2.00
- ELF2 (E74 like ETS transcription factor 2): weight -1.34
- CLDN8: weight -2.02
- ZNF224: weight -1.40
- RNF146: weight -2.17
- EAPP: weight -2.24
- BSDC1: weight -1.27
- RAB33B (RAB33B, member RAS oncogene family): weight -1.78
- MBTPS1: weight -1.41
- RBM48: weight -1.05
- KLHDC2: weight -3.59
- DYNC2LI1: weight -1.43
- CCDC28A: weight -3.10
- EFHC1: weight -2.03
- WDR19: weight -1.49
- TMEM59: weight -1.86
- CEPT1 (choline/ethanolamine phosphotransferase 1): weight -0.99
- ZNF75D: weight -1.32
- RCOR3 (REST corepressor 3): weight -1.67
- ZNF350: weight -1.26
- N4BP2L2: weight -1.59
- AJUBA: weight -3.19
- MMUT: weight -1.69
- TRIM52: weight -2.01
- ZNF451: weight -1.06
- GRAMD1C: weight -2.80
- C2CD5: weight -1.94
- ZNF571: weight -1.90
- ZBED8: weight -3.12
- CARF (calcium responsive transcription factor): weight -1.60
- ZSCAN31 (zinc finger and SCAN domain containing 31): weight -3.10
- PNISR: weight -1.60
- TTC33: weight -1.38
- ANAPC16: weight -1.82
- FOXN3: weight -1.68
- PEX1: weight -1.66
- ABHD18: weight -1.27
- NPNT (nephronectin): weight -1.87
- SUDS3: weight -2.20
- GABARAPL1: weight -2.96
- AUH: weight -2.19
- CDKN1B: weight -3.27
- HACE1 (HECT domain and ankyrin repeat containing E3 ubiquitin protein ligase 1): weight -2.49
- CREG1: weight -2.11
- ZBTB3: weight -1.42
- BKGD: weight -2.59
- HOXC6 (homeobox C6): weight -2.43
- ASB8: weight -1.44
- NNT: weight -1.51
- USP48: weight -0.99
- ZNHIT3: weight -1.30
- ZFP2 (ZFP2 zinc finger protein): weight -1.12
- CDIPT: weight -1.67
- IFT80 (intraflagellar transport 80): weight -2.01
- CCDC6: weight -1.72
- CEP68: weight -1.67
- ZBTB44: weight -1.78
- JRKL: weight -1.00
- RAB11FIP4: weight -1.05
- KLHL24: weight -3.63
- IFT74: weight -1.67
- FAAH2: weight -1.73
- TRIM23: weight -1.70
- BICRAL: weight -2.02
- MRPS14: weight -1.30
- RETREG2: weight -1.68
- ATG14: weight -2.36
- ZNF302: weight -1.72
- STX19: weight -1.58
- SCPEP1: weight -1.58
- OARD1: weight -1.74
- KPNA5: weight -1.46
- ZFYVE26: weight -1.76
- CEP57 (centrosomal protein 57): weight -1.85
- SLC16A4: weight -3.15
- ENPP5: weight -2.42
- TMEM260: weight -1.75
- PIN4: weight -0.91
- GRHL2: weight -1.41
- KIF16B: weight -1.36
- MKRN1: weight -1.80
- RTN3 (reticulon 3): weight -1.49
- TSC1 (TSC complex subunit 1): weight -1.48
- HADHB: weight -1.64
- ARID4A: weight -2.16
- GNPAT: weight -1.06
- CDKL3: weight -0.81
- CLN3: weight -1.42
- RAB5B: weight -1.77
- MAT2B: weight -1.19
- KDM3B: weight -1.36
- CBR4: weight -1.60
- PBX1: weight -2.54
- TDRD1: weight -0.93
- PAPOLG: weight -1.12
- FBXL4: weight -1.66
- SGSM3: weight -0.90
- PIK3IP1: weight -1.95
- ABCA5: weight -1.81
- ERCC5: weight -1.81
- PAIP2B: weight -1.43
- C11orf71: weight -1.75
- PNPLA6: weight -1.44
- HECA: weight -1.36
- SELENBP1: weight -2.89
- STX7: weight -1.44
- KAT6B: weight -1.22
- EFCAB7: weight -3.61
- CRYZL1 (crystallin zeta like 1): weight -1.19
- ZNF133: weight -1.11
- PPWD1: weight -1.16
- LDAH (lipid droplet associated hydrolase): weight -1.21
- UBE4B (ubiquitination factor E4B): weight -1.41
- COQ5: weight -2.35
- AFTPH: weight -1.31
- ECH1 (enoyl-CoA hydratase 1): weight -1.76
- SLC35A1: weight -1.83
- C8orf44: weight -1.49
- MED28: weight -0.87
- ACTR6: weight -0.96
- IFT46: weight -1.09
- CDK19: weight -1.59
- TBC1D9: weight -1.54
- HBP1: weight -2.09
- PRSS16: weight -1.39
- FMO5 (flavin containing dimethylaniline monoxygenase 5): weight -1.25
- UBXN7: weight -1.77
- IFT20: weight -1.76
- NUPR1: weight -4.32
- NMRK1: weight -1.60
- ZNF362: weight -1.01
- UBR2: weight -0.91
- ZBTB5: weight -1.43
- ERMAP: weight -1.60
- CYP4B1 (cytochrome P450 family 4 subfamily B member 1): weight -1.92
- VMA22: weight -2.39
- FBXO3: weight -1.08
- RNF38: weight -1.44
- PIGN: weight -1.31
- SNX1: weight -0.93
- MAF1: weight -1.67
- NCK1: weight -1.12
- PUS10: weight -1.98
- MTUS1: weight -1.94
- WDR48: weight -1.14
- LAMTOR3 (late endosomal/lysosomal adaptor, MAPK and MTOR activator 3): weight -1.39
- SNX2: weight -1.18
- SPOP: weight -1.26
- TMEM139: weight -3.10
- MIA2: weight -1.09
- RNF20: weight -2.24
- PALS1: weight -1.56
- KIF13A (kinesin family member 13A): weight -1.32
- AKAP9: weight -1.29
- LYRM9: weight -1.31
- OSCP1: weight -1.99
- PRMT2: weight -0.94
- ZNF436: weight -2.68
- PEX11A: weight -1.47
- TMEM254 (transmembrane protein 254): weight -1.15
- SAP18 (Sin3A associated protein 18): weight -1.09
- MID1: weight -1.73
- FUT9: weight -0.71
- TMEM219 (transmembrane protein 219): weight -1.66
- RWDD2A: weight -1.32
- ZNF345: weight -1.08
- GSTA4: weight -2.02
- CATSPERB: weight -0.85
- SAT2: weight -2.55
- TRMT1L: weight -2.05
- YPEL1: weight -1.65
- USP25: weight -1.14
- S100PBP: weight -1.29
- SAMTOR: weight -3.93
- EIF2AK1: weight -1.24
- POU2F3: weight -0.78
- OVOL2: weight -0.99
- BAZ2B: weight -2.59
- SPSB2: weight -2.87
- DMXL1: weight -1.72
- GABPA: weight -0.98
- SNX27 (sorting nexin 27): weight -0.95
- FAABTP: weight -1.30
- ST13: weight -1.35
- DENND4C: weight -1.23
- PAN2: weight -1.67
- ATF2: weight -1.09
- BRD3: weight -1.12
- MPHOSPH8: weight -1.14
- GATAD1: weight -1.08
- ZNF391: weight -0.81
- POU2AF3: weight -2.70
- SPG11: weight -1.05
- KANSL1L: weight -1.25
- ATRN: weight -1.26
- CLK4: weight -1.45
- PRDX5: weight -2.08
- SLC35B3: weight -1.75
- TMEM230: weight -1.37
- SMARCAL1: weight -1.05
- STX8: weight -0.80
- SAYSD1: weight -0.61
- SLC35A5: weight -2.00
- COA5 (cytochrome c oxidase assembly factor 5): weight -2.22
- CLASP1: weight -1.08
- MTERF4: weight -0.93
- GPX8: weight -3.10
- PMPCB: weight -0.86
- RHOV: weight -2.31
- DHX40: weight -2.01
- NCOA2: weight -1.26
- ZSCAN26: weight -1.42
- FXYD3: weight -2.59
- PUM1: weight -1.29
- ZFYVE1: weight -3.14
- COX15: weight -1.02
- MGMT (O-6-methylguanine-DNA methyltransferase): weight -1.06
- TBC1D8B: weight -1.33
- ZKSCAN4: weight -1.57
- SMPDL3A: weight -1.87
- VPS13C: weight -1.18
- FOXO3: weight -1.87
- KIAA0319L: weight -1.27
- BDH2: weight -1.82
- OSBPL9: weight -1.67
- CRBN: weight -2.13
- PIGP: weight -1.55
- ARFGEF1: weight -1.28
- ZNF227: weight -1.57
- LAMP2: weight -1.69
- PHKB: weight -1.23
- LMBRD1: weight -1.32
- RALBP1: weight -0.93
- YPEL5: weight -3.21
- PAPSS1: weight -1.39
- USP30: weight -2.29
- FAM234A: weight -1.74
- TIA1 (TIA1 cytotoxic granule associated RNA binding protein): weight -1.43
- MTA3: weight -1.44
- FMR1: weight -1.43
- FAM149B1: weight -1.01
- FGFR2: weight -0.69
- BCL6: weight -2.33
- FBXO9: weight -0.97
- ING4: weight -1.92
- PRRG2: weight -0.93
- SLC15A2: weight -1.23
- CREBL2: weight -1.47
- FOXO6: weight -2.92
- OMA1 (OMA1 zinc metallopeptidase): weight -2.79
- CDC40: weight -1.10
- KEAP1 (kelch like ECH associated protein 1): weight -1.23
- ZKSCAN1: weight -1.78
- CENPC: weight -1.56
- HSDL2: weight -1.12
- PPOX: weight -0.84
- TMEM167B: weight -1.93
- MAPKAPK5-AS1: weight -1.12
- TMEM242: weight -0.64
- TBL1XR1: weight -1.28
- RB1CC1: weight -1.89
- HIGD2A: weight -1.20
- BOLA1: weight -1.18
- KRT10-AS1: weight -1.78
- PCYOX1: weight -2.27
- GOLGB1 (golgin B1): weight -1.42
- CASTOR2 (cytosolic arginine sensor for mTORC1 subunit 2): weight -3.11
- MED20: weight -0.86
- SCRN3: weight -0.96
- TBC1D17: weight -1.27
- PPFIBP2: weight -1.19
- ZNF606: weight -1.00
- H2AC6: weight -4.43
- PTRHD1: weight -1.73
- DRAM2: weight -2.02
- METTL14: weight -1.39
- CMC4: weight -1.14
- STARD13: weight -1.42
- DAZAP2: weight -0.99
- DOCK3: weight -1.04
- CREBZF: weight -0.69
- UFL1: weight -1.03
- TAB2: weight -0.99
- ZFP30: weight -1.12
- DNAL4: weight -1.28
- GNS: weight -1.32
- TMEM263: weight -2.29
- FPGT: weight -2.00
- EXOC1: weight -1.62
- IK: weight -1.06
- CALCOCO2: weight -0.92
- USP21: weight -1.09
- TNKS: weight -0.74
- ATP8A1: weight -1.06
- RBM7: weight -1.13
- FRAT1: weight -2.17
- STOX2: weight -1.44
- VTCN1: weight -3.78
